Set: ROM1
Species: Homo sapiens
Database: Harmonizome dataset CM4AI KOLF21J CRISPRi Gene Perturbation Atlas
Description: retinal outer segment membrane protein 1. This gene is a member of a photoreceptor-specific gene family and encodes an integral membrane protein found in the photoreceptor disk rim of the eye. This protein can form homodimers or can heterodimerize with another photoreceptor, retinal degeneration slow (RDS). It is essential for disk morphogenesis, and may also function as an adhesion molecule involved in the stabilization and compaction of outer segment disks or in the maintenance of the curvature of the rim. Certain defects in this gene have been associated with the degenerative eye disease retinitis pigmentosa. [provided by RefSeq, Jul 2008] (NCBI Entrez Gene Database, 6094)
Set type: gene perturbation
Association: gene-gene perturbation associations by differential expression of gene A following perturbation of gene B
Measurement: gene expression by RNA-seq

Increased expression (232):
CDH5, CXorf65, NME5, FFAR4, NPSR1, ADH1A, FAM86B2, CIITA, GPR20, SLC39A5, PDZD9, C8orf48, AZGP1, JAG2, COLEC10, SLC26A1, SERPINA10, SLC35G6, PKP1, SERPINE1, RIMBP2, CCNB3, ANKRD34A, BRINP3, TRPV6,
TMC3, SPACA7, FAM181B, ABCA4, HIC1, GAD1, ZNF804B, DNAH2, EMCN, LGALS2, MYO16, ATOH1, SLC28A3, UMODL1, WNT8B, SPINK14, MISP, LRRC63, HBZ, MMP20, BHMT2, DDX53, CARD18, LOC124900192, H2BC1,
OTOF, SCEL, SPI1, IQCF1, ACSL5, RDH8, FOXC2, XKR3, ANGPTL8, HTD2, SMIM38, LRTM3, SPMIP11, CIMAP1B, H3C13, SERTM2, CFAP299, DIPK1C, CALHM5, CCN5, FAM228A, GATA1, HNF1B, ULBP3, COL6A6,
KCNG4, HPR, GDA, NKX2-6, LOX, TMPRSS11A, SELPLG, CACNA1S, SIM2, GGACT, DLK2, OR2D3, TIMD4, NR0B1, GSC, OVOL1, NPFF, RUNX3, MYH15, SPOCK2, NANOGNB, UBQLNL, MAMDC4, KLHL6, BTNL3,
CYP2C18, CTAGE9, DGCR6, HMGCS2, SLC6A17, LAIR1, POF1B, CERKL, ANKRD62, MAGEB17, SMYD1, OR3A3, TBPL2, HGFAC, BAIAP3, TMEM132E, HBE1, MRLN, PAGE4, DRD2, C2CD4B, PSG2, RGS8, CCNI2, TRIM7,
NKX6-1, KLHL10, MGP, CCNA1, CCDC78, TEX29, CTRB1, LHX5, TAT, SPATA45, IL1B, EGR4, EGR2, CFAP47, SLCO2B1, SYNGR4, F13B, OR4D1, GOLGA8R, PROM2, CHAD, CIB3, RBP4, AMDHD1, GREM1,
PPP1R3C, CHIA, ADAM20, TAS2R46, TRAF3IP3, GPR179, NLRP6, FGF9, SLC15A5, ZC2HC1B, RHOJ, PCDHGA11, TMEM86A, CEP70, AOC3, TSKS, ACKR2, SUN3, ABHD1, HPCA, MAP2K5-DT, CENPO, FAM110D, DHX29, ALOX12B,
RASSF4, COMMD5, CA4, MED16, TRIM24, RAP1GDS1, ADGRA3, FAAP20, GBX1, TEX46, PCGF1, ERN2, TBC1D3L, SLC34A2, KRT222, ARPC1A, CYBA, NDNF, IQUB, SLC12A1, CILK1, CACNA1G, CELA2B, SBK2, MRO,
DNAJB7, OR2A14, NECAP1, ARCN1, SGSM3, CCT8, GLCE, TCF4, ACBD3, ADAMTS14, MED11, BZW2, LY6G5B, FOXL2NB, QARS1, ZNF618, RNF14, MORC3, GRAMD2A, RGPD8, SEMA4F, SNAP23, BIRC5, INO80E, ARID2,
NAP1L3, NFU1, GPRIN3, ARMC1, GALNT3, PDXDC1, RAB2A

Decreased expression (103):
OSBPL7 UQCRHL PTGES SDCBP2 CACNG5 XIRP2 NPAS2 TASOR2 ADAM21 SPOCD1 FAM229A ATP8B4 SYCE3 HYPK TGM1 NPB CNDP1 SYT15B C2CD2L ADGRG3 FMO3 SAXO5 SAMD11 ADGRG1 GOLGA6L4
IRF7 DNAI1 ECT2L ACTG2 PCDHB9 SFN SHOX ZNF837 TIGD3 VWF DPH1 CDC42EP5 ZCCHC18 FNDC1 F2RL2 CLIC5 ALAS2 RORC PADI2 FGFRL1 ANOS1 GP6 MZT2A TMEM9B ZNF22
LRP3 RXRB SHTN1 CCT7 FMN1 CCDC102B UBE2D4 HMCN1 ZNF554 H4C2 GON7 MANSC4 SLC25A14 NBPF14 PCDH9 TBC1D10A TPD52L2 COX6B1 PPIG PAK2 RASGRP4 BCORL1 MYO18B RELT USP21
RAB1A NPIPB5 TADA3 RGP1 GADD45B NTHL1 PAPPA2 AGAP6 DUSP16 NPDC1 NANOGP8 CCDC196 GLO1 TNFRSF1B FBXW12 MPZ LOC124902694 SCX CDON SNX10 GPAT4 LRP2BP PELI3 ABCA7 ARHGAP27
NAT10 FAT4 GADD45GIP1
